Organism: Homo sapiens
Source: Harmonizome dataset LINCS L1000 CMAP Signatures of Differentially Expressed Genes for Small Molecules
Set type: small molecule perturbation
Association: gene-small molecule associations by differential expression of gene following small molecule perturbation
Measurement: gene expression by L1000 assay

Increased expression (34):
- SCNN1A (sodium channel epithelial 1 subunit alpha)
- SNX11 (sorting nexin 11)
- CENPF (centromere protein F)
- RBPMS (RNA binding protein, mRNA processing factor)
- CD24 (CD24 molecule)
- EPCAM (epithelial cell adhesion molecule)
- KIF14 (kinesin family member 14)
- ANXA3 (annexin A3)
- JADE2 (jade family PHD finger 2)
- SH3BP4 (SH3 domain binding protein 4)
- UBE3C (ubiquitin protein ligase E3C)
- CBX1 (chromobox 1)
- KIF2C (kinesin family member 2C)
- CBR3 (carbonyl reductase 3)
- CCNB2 (cyclin B2)
- PLK1 (polo like kinase 1)
- CRYAB (crystallin alpha B)
- CCNA2 (cyclin A2)
- DLGAP5 (DLG associated protein 5)
- CDC25B (cell division cycle 25B)
- MARCKS (myristoylated alanine rich protein kinase C substrate)
- PLAAT3 (phospholipase A and acyltransferase 3)
- NDC80 (NDC80 kinetochore complex component)
- FXYD2 (FXYD domain containing ion transport regulator 2)
- DNAJB1 (DnaJ heat shock protein family (Hsp40) member B1)
- TBL1X (transducin beta like 1 X-linked)
- HOXA10 (homeobox A10)
- KIF20A (kinesin family member 20A)
- PROM1 (prominin 1)
- KTN1 (kinectin 1)
- NUSAP1 (nucleolar and spindle associated protein 1)
- ZBTB20 (zinc finger and BTB domain containing 20)
- UCHL1 (ubiquitin C-terminal hydrolase L1)
- CENPA (centromere protein A)

Decreased expression (14):
- PTPRE (protein tyrosine phosphatase receptor type E)
- TSPAN7 (tetraspanin 7)
- DEPP1 (DEPP autophagy regulator 1)
- GRIA2 (glutamate ionotropic receptor AMPA type subunit 2)
- FABP7 (fatty acid binding protein 7)
- S100A8 (S100 calcium binding protein A8)
- SLC27A3 (solute carrier family 27 member 3)
- CHI3L1 (chitinase 3 like 1)
- MPO (myeloperoxidase)
- EFNB2 (ephrin B2)
- IGFBP2 (insulin like growth factor binding protein 2)
- LGR5 (leucine rich repeat containing G protein-coupled receptor 5)
- 1060P11.3
- TFF3 (trefoil factor 3)

Gene set: BRD-K37456065_VU0365114-2_VCAP_24.0_h_10.0_um
